ERK5-IN-2_NCI-H2347
Homo sapiens, Harmonizome dataset Tahoe Therapeutics Tahoe 100M Perturbation Atlas

ERK5-IN-2 perturbation in NCI-H2347 cell line (Tahoe Therapeutics)

Set type: drug perturbation
Association: gene-drug perturbation associations by differential expression of gene following drug perturbation
Measurement: gene expression by RNA-seq

Increased expression (100):
- HSP90AA1 (heat shock protein 90 alpha family class A member 1)
- HSP90AB1 (heat shock protein 90 alpha family class B member 1)
- IGFBP3 (insulin like growth factor binding protein 3)
- EEF2 (eukaryotic translation elongation factor 2)
- FTH1 (ferritin heavy chain 1)
- GRB10 (growth factor receptor bound protein 10)
- FTL (ferritin light chain)
- ANXA2 (annexin A2)
- HSP90B1 (heat shock protein 90 beta family member 1)
- LDHA (lactate dehydrogenase A)
- PABPC1 (poly(A) binding protein cytoplasmic 1)
- LAMB3 (laminin subunit beta 3)
- LAMC2 (laminin subunit gamma 2)
- FN1 (fibronectin 1)
- SAMD4A (sterile alpha motif domain containing 4A)
- ENO1 (enolase 1)
- CALR (calreticulin)
- TRIO (trio Rho guanine nucleotide exchange factor)
- DSPP (dentin sialophosphoprotein)
- VEGFA (vascular endothelial growth factor A)
- GAPDH (glyceraldehyde-3-phosphate dehydrogenase)
- CTSB (cathepsin B)
- PPP1R15A (protein phosphatase 1 regulatory subunit 15A)
- FAM13A (family with sequence similarity 13 member A)
- ACTG1 (actin gamma 1)
- RAB7A (RAB7A, member RAS oncogene family)
- IFI27 (interferon alpha inducible protein 27)
- TMSB4X (thymosin beta 4 X-linked)
- TNFAIP3 (TNF alpha induced protein 3)
- MYL6 (myosin light chain 6)
- G0S2 (G0/G1 switch 2)
- ZFP36L1 (ZFP36 like 1 zinc finger CCCH-type)
- PGK1 (phosphoglycerate kinase 1)
- KRT7 (keratin 7)
- ARRDC3 (arrestin domain containing 3)
- PCBP2 (poly(rC) binding protein 2)
- PLEC (plectin)
- POTEF (POTE ankyrin domain family member F)
- HMGA1 (high mobility group AT-hook 1)
- FNDC3B (fibronectin type III domain containing 3B)
- APLP2 (amyloid beta precursor like protein 2)
- EGR1 (early growth response 1)
- KRT8 (keratin 8)
- GPRC5A (G protein-coupled receptor class C group 5 member A)
- CSTB (cystatin B)
- EEF1G (eukaryotic translation elongation factor 1 gamma)
- FLNA (filamin A)
- ZSWIM6 (zinc finger SWIM-type containing 6)
- ITGA2 (integrin subunit alpha 2)
- EXT1 (exostosin glycosyltransferase 1)
- VIM (vimentin)
- CANX (calnexin)
- RNF213 (ring finger protein 213)
- RPS3 (ribosomal protein S3)
- PKM (pyruvate kinase M1/2)
- MX1 (MX dynamin like GTPase 1)
- EFNA5 (ephrin A5)
- PARP14 (poly(ADP-ribose) polymerase family member 14)
- RPL23 (ribosomal protein L23)
- SH3KBP1 (SH3 domain containing kinase binding protein 1)
- TOP1 (DNA topoisomerase I)
- SLC2A1 (solute carrier family 2 member 1)
- AHNAK2 (AHNAK nucleoprotein 2)
- ITGA3 (integrin subunit alpha 3)
- ST14 (ST14 transmembrane serine protease matriptase)
- EZR (ezrin)
- MAP1B (microtubule associated protein 1B)
- GOLGB1 (golgin B1)
- TPI1 (triosephosphate isomerase 1)
- PLAU (plasminogen activator, urokinase)
- NFKBIA (NFKB inhibitor alpha)
- TMSB10 (thymosin beta 10)
- TMBIM6 (transmembrane BAX inhibitor motif containing 6)
- ABL2 (ABL proto-oncogene 2, non-receptor tyrosine kinase)
- CD44 (CD44 molecule (IN blood group))
- DYNC1H1 (dynein cytoplasmic 1 heavy chain 1)
- EGFR (epidermal growth factor receptor)
- TPM3 (tropomyosin 3)
- NDRG1 (N-myc downstream regulated 1)
- ALCAM (activated leukocyte cell adhesion molecule)
- BHLHE40 (basic helix-loop-helix family member e40)
- PTPRF (protein tyrosine phosphatase receptor type F)
- MYH9 (myosin heavy chain 9)
- IFI16 (interferon gamma inducible protein 16)
- CD109 (CD109 molecule)
- CXCL8 (C-X-C motif chemokine ligand 8)
- HDAC9 (histone deacetylase 9)
- SEMA3B (semaphorin 3B)
- KRT18 (keratin 18)
- RPL8 (ribosomal protein L8)
- IFITM3 (interferon induced transmembrane protein 3)
- SPTBN1 (spectrin beta, non-erythrocytic 1)
- SOX4 (SRY-box transcription factor 4)
- NAV2 (neuron navigator 2)
- LIMCH1 (LIM and calponin homology domains 1)
- CSNK1A1 (casein kinase 1 alpha 1)
- IRF6 (interferon regulatory factor 6)
- RACK1 (receptor for activated C kinase 1)
- BSG (basigin (Ok blood group))
- CALM1 (calmodulin 1)

Decreased expression (100):
PTMA, NAMPT, TFG, KDM3A, MARCHF6, RPL38, RPS2, RPL35A, NFKBIZ, PAPOLA, MSMO1, NPM1, H1-4, MDM2, GOLT1B, HMGB2, EPCAM, SLMAP, G2E3, ANLN, CDK17, PPP2R2A, ZFAND6, RPL6, RPS29,
SLC5A3, H3-3B, AP2B1, VAPA, UBR5, RBM39, RPS21, RPS24, DHX9, STARD4, RPL34, HSPA5, DSCAM, CNBP, NCKAP1, CLINT1, TAF1D, UBQLN1, RYK, CKAP5, CYRIB, HNRNPK, DHX15, PPP2R5E, TENT2,
FBXO34, MIS18BP1, STT3B, MAP3K2, TIAL1, TRA2A, PELI1, WSB1, SELENOK, CCNL1, TMEM131L, FAM3C, GPCPD1, CTNNA1, PSMC6, PTPN12, HLA-B, WDR36, DCBLD2, MAP4K5, TMEM263, C1orf52, PTP4A2, EIF3E, ETNK1,
RPS13, FCHO2, FAR1, ARL6IP1, WTAP, RAD21, AGFG1, TMEM39A, G3BP1, EMB, PUM2, ZFR, NEK7, CAPZA1, HIF1A, YBX3, LRRFIP2, MKI67, ACSL4, NUP54, AREG, ZFAND3, UGCG, PNISR, NPC2
